ATF6
Homo sapiens, Harmonizome dataset LINCS L1000 CMAP CRISPR Knockout Consensus Signatures

activating transcription factor 6. This gene encodes a transcription factor that activates target genes for the unfolded protein response (UPR) during endoplasmic reticulum (ER) stress. Although it is a transcription factor, this protein is unusual in that it is synthesized as a transmembrane protein that is embedded in the ER. It functions as an ER stress sensor/transducer, and following ER stress-induced proteolysis, it functions as a nuclear transcription factor via a cis-acting ER stress response element (ERSE) that is present in the promoters of genes encoding ER chaperones. This protein has been identified as a survival factor for quiescent but not proliferative squamous carcinoma cells. There have been conflicting reports about the association of polymorphisms in this gene with diabetes in different populations, but another polymorphism has been associated with increased plasma cholesterol levels. This gene is also thought to be a potential therapeutic target for cystic fibrosis. [provided by RefSeq, Aug 2011] (NCBI Entrez Gene Database, 22926)

Link: https://ncbi.nlm.nih.gov/gene/22926
Set type: gene perturbation
Association: gene-gene associations by differential expression of gene A following perturbation of gene B
Measurement: gene expression by L1000 assay

Increased expression (250):
CSTA, IGFBP2, CXCL12, SERPINB2, MS4A1, SNCA, KLRB1, IFITM1, TARP, BANK1, SLC4A1, LEF1, CST7, ACP3, JCHAIN, PRF1, GZMA, HBD, ALAS2, S100A8, NKG7, TSPAN13, EREG, OLFM4, XIC,
LCN2, AHSP, GZMK, PRDX2, GYPC, CD8A, MS4A3, RFC2, KLRK1, STEAP1, RASGRP1, ALDH5A1, CCL5, MAMLD1, FABP7, TCL1A, AK4, ITK, DEFA4, WT1, FOXG1, GNLY, SCNN1A, VPREB3, CCND2,
S100A9, C7, FEZ1, RUBCNL, LGALS3, SLC6A8, IL7R, GZMB, RPA2, PITX3, MT1HL1, GAPDH, CLC, CD19, DNAJA3, SELENOP, CEACAM8, NTS, H1-0, MT1G, HLA-DRA, EPB42, POLE2, DHRS2, MMP9,
FXYD3, GPR171, SKP1, DCK, CEACAM6, RPL36, NUSAP1, SLC37A4, FGF13, S100A12, MT2A, CD72, MT1H, FCN1, H2AC25, SORL1, GLOD4, SLC3A1, PRAME, SLC15A2, SPON1, SLC44A4, GZMH, PAX5, ELANE,
NPRL2, SH3YL1, CD247, EPHB2, NUDT4, BEX1, PTPRZ1, DMTN, MT1F, IMPDH2, FBXO11, BIRC5, RRM2, MGAM, GPR65, GGH, PRR15L, CD9, TRMT2B, HMMR, SMAGP, DLGAP5, CD27, CD3E, SMARCD2,
NR2F2, BPI, NLRP2, CCR7, REG1B, GPR18, REG1A, NAT1, IL2RB, XK, SLC4A4, RAD54B, KRT13, MMP8, CHEK1, HMBS, SNX11, PGAM1, LTA4H, LEFTY1, IL2RG, LCK, MPO, AHCY, CASP1,
CEP15, GALNT14, EIF4B, STK26, HOXB13, RPIA, NPTX2, DNTT, RGS20, ODC1, TCEA1, IGFBP5, PPP3CB, UBR7, CCN3, FCMR, PF4, BST1, FABP6, KCNN2, IGLL1, TRIB2, RGS13, FZD5, RNASE2,
SERPINB8, SLC27A2, PHB2, CEACAM5, SCEL, DIAPH2, CD79A, GLUD2, RASGRP2, PPM1H, CD74, ADD3, CD2, MSMB, MT1E, KLRD1, B3GNT2, GLRX5, ATP10B, SATB2, CD22, ST13, FAM162A, FXYD2, HLA-DPA1,
KIF5C, MAT2B, GSTZ1, DLST, LCP1, TRAF4, RSL24D1, HILPDA, PLGRKT, GCA, CCDC47, ZFAND1, MPHOSPH8, CAMK2N1, PRUNE2, RLIG1, RPL36AL, MME, ALDH1A3, CCT4, GLO1, NKX3-1, OIP5, BLVRB, KLRF1,
CDK14, ARRB2, DSCC1, TUBB2A, PKM, RAD23B, GPD1L, AKR1A1, S100P, COX7A2L, NPM1, RFC5, ACE2, CCNB1IP1, ADD2, DEFA6, PAK1, IRF8, RPL14, MARCKS, PCTP, LAMP5, DEFA5, HPRT1, ADAMDEC1

Decreased expression (250):
ATF6, KRT7, SCGB2A2, CD55, DLK1, LIMCH1, COL15A1, ZEB1, ACKR3, REEP1, PLXND1, FTH1, TIMP3, TCIM, ANO1, SIK1, EFHD1, SCGB1D2, PTP4A3, AKR1C2, ADGRF5, DYNLL1, MFAP5, AK1, RTN2,
ZIC1, FABP4, UCP2, AKR1C3, RGS5, SYNM, SH3BP4, TPPP3, ALDH1A1, SOX9, PEG10, MGLL, AKR1C1, DAPK1, MTUS1, OPN3, MGP, PLCB3, IER5, PLK2, PODXL, TM4SF1, POGK, HSPA1A, FNDC3B,
RGS16, ISLR, PALMD, PFDN2, RGCC, BTBD3, EFNA1, EMP3, PLPP3, CHAC1, CCNA2, APOLD1, SLC38A1, HSPG2, RCAN2, DST, CGA, RUFY3, CLU, KRT17, LAMB1, TP53BP2, MAP7, HSD17B2, CEP350,
FBLN2, ABCG1, ENPP1, PROM1, CDH5, ATP1B1, SCGB2A1, AKR1B10, HEATR1, TIMM22, CLEC3B, NNMT, ZBTB20, PENK, DIO2, LTBP2, TAGLN2, A2M, MYOF, BRD2, PMP22, LMNA, PLAAT3, PCDH17, RBPMS,
PTN, INSR, THBS4, PCSK6, EPB41L3, VWF, LDLRAD4, TRPS1, PTPRE, CSRP1, PERP, TXLNA, GSTM3, GALNT2, MAN2A1, TENT5A, PLXNA2, GNA11, ZC3HAV1, SHB, GRIA2, DEGS1, SQSTM1, IL6R, AOPEP,
ESRRG, KCNK3, PRRC2C, CTSZ, RUFY2, DUSP1, FBN1, NR4A2, CAPN6, MLLT11, MBL2, CERK, KIF14, AMOTL2, FILIP1L, MTRR, MMP7, ANKRD11, GSDME, ZMIZ1, INHBB, CEP170, RBPJ, B4GALT3, MEF2C,
IRS1, PBX3, WASL, DCX, CD93, IFRD1, PFKFB3, ACOT9, SLIT2, MET, GAREM1, CRYBG3, ICAM2, FIS1, FOLR1, SERPINA5, MITF, SEPTIN2, ACSL1, CHKA, STEAP3, H2BC12, BCAS1, STK25, IGF2R,
JUNB, HSPB8, C1orf56, TAX1BP3, GAS6, ACADVL, SDC2, NCOR2, FZD10, PLXDC1, PDLIM5, C4BPB, MECOM, SDC1, MXRA5, OSR2, AREG, CFH, SLC4A2, KIF1A, SRGN, TIMM17A, FAM50A, SDHAP1, NTRK2,
TENT4A, SLC20A1, TRIM8, RRBP1, TRIM16, AHR, ITM2A, CHIC2, AGAP1, ATP2A2, MAP1B, TAGLN, CLGN, BMP2, NAV2, NUTF2, ANGPT1, FRY, EXT1, TGFB1I1, MATN2, SNX7, RIN2, RELN, PLCB4,
RUNX1T1, KRT14, DOCK9, IPO9, NAA40, DUSP10, GRB7, SORBS2, TXNRD1, TLR5, SLC25A44, SKIC2, SELE, BTG2, NR4A1, SLC30A1, DESI1, WSB1, GPRC5B, STMN2, ANGPT2, CRY1, KMT5B, CD14, THBS1
